Set: BRD-K60770992_-666_MCF7_6.0_h_10.0_um
Species: Homo sapiens
Database: Harmonizome dataset LINCS L1000 CMAP Signatures of Differentially Expressed Genes for Small Molecules
Set type: small molecule perturbation
Association: gene-small molecule associations by differential expression of gene following small molecule perturbation
Measurement: gene expression by L1000 assay

Increased expression (12):
- 1060P11.3
- ACLY (ATP citrate lyase)
- CEACAM6 (CEA cell adhesion molecule 6)
- COL11A1 (collagen type XI alpha 1 chain)
- HMGCR (3-hydroxy-3-methylglutaryl-CoA reductase)
- KLK6 (kallikrein related peptidase 6)
- LDLR (low density lipoprotein receptor)
- LIMCH1 (LIM and calponin homology domains 1)
- MAP7 (microtubule associated protein 7)
- SEMA3C (semaphorin 3C)
- SLC12A2 (solute carrier family 12 member 2)
- TNFRSF10B (TNF receptor superfamily member 10b)

Decreased expression (6):
CREB1, HCAR3, HOPX, NCAM1, PLAC8, RHOB
